LJP005 SKBR3 24H-mitoxantrone-1.11
Homo sapiens, Enrichr library LINCS L1000 Chem Pert

Set type: genes differentially expressed after treatment with a drug or compound
Resource: https://clue.io/

Up-regulated or higher (117):
MUC16 ADGRE5 CES1 FHL2 IER5 PLAGL1 GPRC5A PTX3 RRAGD HLA-DQA1 APOE HLA-C RBKS GLRX ADORA2B GAS7 HERC5 DDB2 HLA-G PI3 HLA-B TFAP2C FZD7 EMP1 IL1RN
RTP4 EGR2 SCRN1 HLA-DQB1 YBX3 SOX4 LAMP3 CYTH1 CDH11 TRIB2 WEE1 GBP2 AKR1B1 SNAI2 CCL5 ALDOC CTSS IFIH1 HOPX HSD17B6 H2AC6 DEPP1 GBP1 SPRY2 H1-2
VEGFA MYLIP TSPAN7 CEBPD TMEM45A CCL20 MMP12 BTG3 H2BC12 PTGES PTN S100A9 CCL4 RASGRP1 LCN2 HDAC9 HCK CLGN SOD2 CBR3 TCIM PSMB9 BTBD3 FZD6 CD83
TUBB6 PSMB8 F8 ERO1A CYP2B7P PER2 TGM2 ICAM1 CMAHP DEFB1 IL6 TAP1 FERMT2 CADM1 APOC1 TNFAIP3 RAMP1 MAFF SMAD3 SDC4 ADM GULP1 ATF5 FBLN1 KLF4
NPAS2 HACD1 OLR1 CITED2 TFRC ATF3 CXCL1 RCBTB2 SGK1 AQP3 IGFBP3 DLX2 TSPAN3 HLA-F FOSB MARCO PGBD5

Down-regulated or lower (77):
- TM9SF3 (transmembrane 9 superfamily member 3)
- LYPLA1 (lysophospholipase 1)
- NPY (neuropeptide Y)
- XBP1 (X-box binding protein 1)
- CENPF (centromere protein F)
- DNAJB1 (DnaJ heat shock protein family (Hsp40) member B1)
- MKI67 (marker of proliferation Ki-67)
- AGR2 (anterior gradient 2, protein disulphide isomerase family member)
- ALDH1A1 (aldehyde dehydrogenase 1 family member A1)
- DCXR (dicarbonyl and L-xylulose reductase)
- GRB14 (growth factor receptor bound protein 14)
- KCNJ15 (potassium inwardly rectifying channel subfamily J member 15)
- SLC25A1 (solute carrier family 25 member 1)
- HMGCS1 (3-hydroxy-3-methylglutaryl-CoA synthase 1)
- RGS5 (regulator of G protein signaling 5)
- H2AZ2 (H2A.Z variant histone 2)
- PAFAH1B3 (platelet activating factor acetylhydrolase 1b catalytic subunit 3)
- RAMP3 (receptor activity modifying protein 3)
- KIF20A (kinesin family member 20A)
- IGKV1-5 (immunoglobulin kappa variable 1-5)
- TPD52L1 (TPD52 like 1)
- SEL1L3 (SEL1L family member 3)
- NPDC1 (neural proliferation, differentiation and control 1)
- TFF3 (trefoil factor 3)
- PPP3CA (protein phosphatase 3 catalytic subunit alpha)
- CD36 (CD36 molecule (CD36 blood group))
- KLK11 (kallikrein related peptidase 11)
- TSPAN13 (tetraspanin 13)
- NME4 (NME/NM23 nucleoside diphosphate kinase 4)
- TARP (TCR gamma alternate reading frame protein)
- HSPA1A (heat shock protein family A (Hsp70) member 1A)
- TACC3 (transforming acidic coiled-coil containing protein 3)
- ASPM (assembly factor for spindle microtubules)
- JCHAIN (joining chain of multimeric IgA and IgM)
- LTB (lymphotoxin beta)
- COL4A5 (collagen type IV alpha 5 chain)
- VCAN (versican)
- AKR1B10 (aldo-keto reductase family 1 member B10)
- GALNT10 (polypeptide N-acetylgalactosaminyltransferase 10)
- ECD (ecdysoneless cell cycle regulator)
- CDC20 (cell division cycle 20)
- AMMECR1 (AMMECR nuclear protein 1)
- FASN (fatty acid synthase)
- PLK1 (polo like kinase 1)
- MGP (matrix Gla protein)
- EPRS1 (glutamyl-prolyl-tRNA synthetase 1)
- PLA2G2A (phospholipase A2 group IIA)
- IFITM2 (interferon induced transmembrane protein 2)
- PCBD1 (pterin-4 alpha-carbinolamine dehydratase 1)
- SLC39A6 (solute carrier family 39 member 6)
- GFUS (GDP-L-fucose synthase)
- SPDEF (SAM pointed domain containing ETS transcription factor)
- CPE (carboxypeptidase E)
- KRT18 (keratin 18)
- TFF1 (trefoil factor 1)
- ATP6V1D (ATPase H+ transporting V1 subunit D)
- HOXB6 (homeobox B6)
- ALCAM (activated leukocyte cell adhesion molecule)
- IDI1 (isopentenyl-diphosphate delta isomerase 1)
- HMMR (hyaluronan mediated motility receptor)
- HSD17B4 (hydroxysteroid 17-beta dehydrogenase 4)
- HOXB2 (homeobox B2)
- PYCR1 (pyrroline-5-carboxylate reductase 1)
- SPP1 (secreted phosphoprotein 1)
- AHNAK (AHNAK nucleoprotein)
- STEAP1 (STEAP family member 1)
- RBM47 (RNA binding motif protein 47)
- MSMO1 (methylsterol monooxygenase 1)
- CCND2 (cyclin D2)
- GALNT7 (polypeptide N-acetylgalactosaminyltransferase 7)
- IGL (immunoglobulin lambda locus)
- PSIP1 (PC4 and SRSF1 interacting protein 1)
- F13A1 (coagulation factor XIII A chain)
- RHOA (ras homolog family member A)
- DAG1 (dystroglycan 1)
- AKT1 (AKT serine/threonine kinase 1)
- NTS (neurotensin)
